# Cell-essential genes in Rh30

Organism: Homo sapiens
Source: BioGRID ORCS
Library: CRISPRn phosphatase domain library (Vakoc, 2022) (CRISPRn, knockout, Cas9)
Format: Pool, negative selection
Genes scored: 217
Analysis: Log2 Fold Change (L2FC)
Hit criterion: Score.1 (Log2FC) < -1.25
Study: Polyanskaya SA (2022), PMID 35021089

Hits (22):
- TIMM50 (translocase of inner mitochondrial membrane 50): Log2FC -8.74
- SSU72 (SSU72 homolog, RNA polymerase II CTD phosphatase): Log2FC -6.53
- PPP2CA (protein phosphatase 2 catalytic subunit alpha): Log2FC -6.28
- CTDP1 (CTD phosphatase 1): Log2FC -5.25
- PTPMT1 (protein tyrosine phosphatase mitochondrial 1): Log2FC -4.82
- PPP1CB (protein phosphatase 1 catalytic subunit beta): Log2FC -4.04
- SACM1L (SAC1 like phosphatidylinositide phosphatase): Log2FC -3.99
- CTDSP2 (CTD small phosphatase 2): Log2FC -3.37
- RNGTT (RNA guanylyltransferase and 5'-phosphatase): Log2FC -3.36
- CDC25B (cell division cycle 25B): Log2FC -3.29
- PPP4C (protein phosphatase 4 catalytic subunit): Log2FC -3.24
- DOLPP1 (dolichyldiphosphatase 1): Log2FC -2.4
- PTPN23 (protein tyrosine phosphatase non-receptor type 23): Log2FC -2.39
- PTPN11 (protein tyrosine phosphatase non-receptor type 11): Log2FC -2.29
- CDC14A (cell division cycle 14A): Log2FC -2.29
- DUSP11 (dual specificity phosphatase 11): Log2FC -2.26
- PNKP (polynucleotide kinase 3'-phosphatase): Log2FC -2.18
- PPP6C (protein phosphatase 6 catalytic subunit): Log2FC -2.13
- PHOSPHO1 (phosphoethanolamine/phosphocholine phosphatase 1): Log2FC -1.5
- PTPN5 (protein tyrosine phosphatase non-receptor type 5): Log2FC -1.5
- PTPN4 (protein tyrosine phosphatase non-receptor type 4): Log2FC -1.49
- INPPL1 (inositol polyphosphate phosphatase like 1): Log2FC -1.27

Cells: Rh30 (Rhabdomyosarcoma Cell Line)
Setup: Timecourse, 10 Doublings
Phenotype: cell proliferation
